Organism: Homo sapiens
Source: ChEA3 benchmark signatures
Content: genes that go up after a single transcription factor is knocked out, knocked down or overexpressed (GEO study)

Genes (68):
ACTB AHNAK AKAP12 ASNS CKB CLU EEF1A1 FLNA FLNC FTL GPRC5A H3-3A HMGA1 HNRNPA1 HSPB1 JUND KRT19 MKI67 MT-ATP6 MT-CO1 MT-CO2 MT-CO3 MT-CYB MT-ND1 MT-ND2
MT-ND4 MT-ND4L MT-ND5 MT-ND6 MTATP6P1 MYC MYH9 PABPC1 PFN1 PLEC POLR2A PTMS RHOB RPL10A RPL12 RPL13A RPL18A RPL19 RPL21 RPL23A RPL26 RPL28 RPL31 RPL32 RPL37
RPL37A RPL41 RPL6 RPL7A RPL8 RPS11 RPS15 RPS16 RPS27 RPS5 RPS6 RPS8 RRBP1 S100A9 SLC16A3 TMSB10 UBA52 YBX1

Experiment: NFKB1 OE HEK293 HUMAN GSE57027 RNASEQ UP
